4EGI-1_PANC-1
Homo sapiens, Harmonizome dataset Tahoe Therapeutics Tahoe 100M Perturbation Atlas

4EGI-1 perturbation in PANC-1 cell line (Tahoe Therapeutics)

Set type: drug perturbation
Association: gene-drug perturbation associations by differential expression of gene following drug perturbation
Measurement: gene expression by RNA-seq

Increased expression (100):
AKAP12 VCL THSD4 KCNMA1 SLC35F3 MACF1 DST EGFR TRIO ITGA2 AHNAK FNDC3B PITPNC1 IMMP2L HMGA2 LPP PLEKHG2 NAV2 PTK2 EXT1 ASAP1 ACTG1 AHNAK2 SAMD4B HERC4
ZBTB20 ASPH EEF2 NPAS2 INTS6 ZSWIM6 SDK1 MYO1E AKAP13 SMYD3 EXOC4 WWTR1 MCL1 TPM1 APP ANO6 MYOF IGF2BP2 MYH9 IGF1R CD44 DOCK1 EIF4G3 MSRB3 CRIM1
SMAD3 BMAL2 PDLIM5 VPS13B ATXN1 UBASH3B AGAP1 DOCK5 MAML3 ZNF780B RABGAP1L TNS3 EHBP1 RASAL2 ASAP2 ARHGEF28 HSPA8 EGR1 KCNQ5 SBF2 HIVEP2 SAMD4A VMP1 SFTPA2 NUP98
TM4SF1 EFNA5 NT5E HUWE1 RAD51B ANKRD11 DSCAM ZFAND3 ARID1B CTNNA1 EIF3A PDE10A SUPT3H RPS12 SQSTM1 ITGA3 ATG7 TRIP12 WDR27 MTHFD1L TANC2 ZNF407 MAGI2 ATP9B TFPI

Decreased expression (100):
GAPDH PTMA VIM TMSB10 HSP90B1 SCD FBL S100A6 NUCKS1 RTN4 TXNRD1 HSPA5 TMEM41B FTL RPL35A RPS16 YBX1 SNX14 TAF1D NAP1L1 FOSL1 RPLP0 RPLP1 TMEM123 MAP3K2
P4HA1 ZNF292 PFN1 TRA2A WDR45B ANLN GOLGA4 SPAG9 PNISR NOP58 ERO1A DDIT4 USP3 PDIA3 S100A10 VDAC1 GNAS BIRC6 KPNB1 GARS1 ADM RPS5 BIRC2 PSMC4 P4HB
ANXA2 MATR3 RBPJ IFITM3 ATP5F1B CD109 ACBD3 SEPTIN7 HSPD1 EIF3K GCNT2 RPS6 ARL6IP1 TOP2A RPLP2 MORF4L2 ADAM17 LOC112694756 RBM25 UGCG NAMPT LGALS1 WASF2 ARID4B NUP58
SRP54 NFIX UBE2O ZFP36 INSIG1 RPS19 FDPS HNRNPL KDM3A TSC22D2 CBX3 SLC25A5 ARRDC3 BRWD3 PGK1 SUCO OGA SREK1 CTDSPL2 SQLE HMGCS1 SREBF2 PDIA6 RPS21 FAM162A
